# Paclitaxel_SW 1271

Organism: Homo sapiens
Source: Harmonizome dataset Tahoe Therapeutics Tahoe 100M Perturbation Atlas
Set type: drug perturbation
Association: gene-drug perturbation associations by differential expression of gene following drug perturbation
Measurement: gene expression by RNA-seq

Paclitaxel perturbation in SW 1271 cell line (Tahoe Therapeutics)

Increased expression (100):
- INTS6 (integrator complex subunit 6)
- HIVEP2 (HIVEP zinc finger 2)
- DST (dystonin)
- FNDC3B (fibronectin type III domain containing 3B)
- FMNL2 (formin like 2)
- ZSWIM6 (zinc finger SWIM-type containing 6)
- SOD2 (superoxide dismutase 2)
- ABTB2 (ankyrin repeat and BTB domain containing 2)
- SLC38A2 (solute carrier family 38 member 2)
- N4BP2L2 (NEDD4 binding protein 2 like 2)
- TUBB4B (tubulin beta 4B class IVb)
- MACF1 (microtubule actin crosslinking factor 1)
- HMGA2 (high mobility group AT-hook 2)
- IMMP2L (inner mitochondrial membrane peptidase subunit 2)
- ZFAND3 (zinc finger AN1-type containing 3)
- AEBP2 (AE binding protein 2)
- ATM (ATM serine/threonine kinase)
- SPTAN1 (spectrin alpha, non-erythrocytic 1)
- KCNMA1 (potassium calcium-activated channel subfamily M alpha 1)
- RORA (RAR related orphan receptor A)
- BICD1 (BICD cargo adaptor 1)
- DSCAM (DS cell adhesion molecule)
- PARP14 (poly(ADP-ribose) polymerase family member 14)
- GLS2 (glutaminase 2)
- TUBB (tubulin beta class I)
- EIF4G3 (eukaryotic translation initiation factor 4 gamma 3)
- TLE4 (TLE family member 4, transcriptional corepressor)
- CPNE1 (copine 1)
- RIGI (RNA sensor RIG-I)
- GPC5 (glypican 5)
- ARID5B (AT-rich interaction domain 5B)
- UBE2E1 (ubiquitin conjugating enzyme E2 E1)
- CD55 (CD55 molecule (Cromer blood group))
- HSPA8 (heat shock protein family A (Hsp70) member 8)
- CFAP44 (cilia and flagella associated protein 44)
- KANSL1L (KAT8 regulatory NSL complex subunit 1 like)
- OGT (O-linked N-acetylglucosamine (GlcNAc) transferase)
- NUFIP2 (nuclear FMR1 interacting protein 2)
- MAML3 (mastermind like transcriptional coactivator 3)
- TULP4 (TUB like protein 4)
- JAK1 (Janus kinase 1)
- BBS9 (Bardet-Biedl syndrome 9)
- MDGA2 (MAM domain containing glycosylphosphatidylinositol anchor 2)
- TUBA1C (tubulin alpha 1c)
- TAF1 (TATA-box binding protein associated factor 1)
- SMAD3 (SMAD family member 3)
- TRIP12 (thyroid hormone receptor interactor 12)
- MB21D2 (Mab-21 domain containing 2)
- PHLDB2 (pleckstrin homology like domain family B member 2)
- ATP2B1 (ATPase plasma membrane Ca2+ transporting 1)
- CAMSAP2 (calmodulin regulated spectrin associated protein family member 2)
- NBEA (neurobeachin)
- MCTP1 (multiple C2 and transmembrane domain containing 1)
- TMEM135 (transmembrane protein 135)
- JARID2 (jumonji and AT-rich interaction domain containing 2)
- XPOT (exportin for tRNA)
- AGAP1 (ArfGAP with GTPase domain, ankyrin repeat and PH domain 1)
- ZBTB1 (zinc finger and BTB domain containing 1)
- SKIL (SKI like proto-oncogene)
- GPHN (gephyrin)
- MTHFD1L (methylenetetrahydrofolate dehydrogenase (NADP+ dependent) 1 like)
- FNDC3A (fibronectin type III domain containing 3A)
- UTRN (utrophin)
- YAP1 (Yes1 associated transcriptional regulator)
- CYTH1 (cytohesin 1)
- RAD51B (RAD51 paralog B)
- DIP2C (DIP2 acetate--CoA ligase C (putative))
- TUBA1A (tubulin alpha 1a)
- IFIT2 (interferon induced protein with tetratricopeptide repeats 2)
- SATB2 (SATB homeobox 2)
- STAU2 (staufen double-stranded RNA binding protein 2)
- PDGFC (platelet derived growth factor C)
- PHF3 (PHD finger protein 3)
- FMN1 (formin 1)
- USP34 (ubiquitin specific peptidase 34)
- SDC4 (syndecan 4)
- DDX10 (DEAD-box helicase 10)
- ZNF254 (zinc finger protein 254)
- CCDC138 (coiled-coil domain containing 138)
- LIMS1 (LIM zinc finger domain containing 1)
- CANX (calnexin)
- VPS13A (vacuolar protein sorting 13 homolog A)
- PAG1 (phosphoprotein membrane anchor with glycosphingolipid microdomains 1)
- STXBP5 (syntaxin binding protein 5)
- RALGAPB (Ral GTPase activating protein non-catalytic subunit beta)
- MAP3K5 (mitogen-activated protein kinase kinase kinase 5)
- TASOR2 (transcription activation suppressor family member 2)
- RAB27A (RAB27A, member RAS oncogene family)
- PTK2 (protein tyrosine kinase 2)
- LRRC49 (leucine rich repeat containing 49)
- SYNRG (synergin gamma)
- CTNNB1 (catenin beta 1)
- TTC27 (tetratricopeptide repeat domain 27)
- EPC2 (enhancer of polycomb 2)
- TBL1X (transducin beta like 1 X-linked)
- GSK3B (glycogen synthase kinase 3 beta)
- EIF4A2 (eukaryotic translation initiation factor 4A2)
- SCD (stearoyl-CoA desaturase)
- UGGT2 (UDP-glucose glycoprotein glucosyltransferase 2)
- TNRC6B (trinucleotide repeat containing adaptor 6B)

Decreased expression (100):
- GAPDH (glyceraldehyde-3-phosphate dehydrogenase)
- VIM (vimentin)
- TMSB10 (thymosin beta 10)
- CD44 (CD44 molecule (IN blood group))
- PTMA (prothymosin alpha)
- HSP90AA1 (heat shock protein 90 alpha family class A member 1)
- YBX3 (Y-box binding protein 3)
- RPLP1 (ribosomal protein lateral stalk subunit P1)
- TAF1D (TATA-box binding protein associated factor, RNA polymerase I subunit D)
- PABPC1 (poly(A) binding protein cytoplasmic 1)
- MT2A (metallothionein 2A)
- PNRC1 (proline rich nuclear receptor coactivator 1)
- HILPDA (hypoxia inducible lipid droplet associated)
- RPL23 (ribosomal protein L23)
- ERC2 (ELKS/RAB6-interacting/CAST family member 2)
- TXNRD1 (thioredoxin reductase 1)
- LRRFIP1 (LRR binding FLII interacting protein 1)
- EGR1 (early growth response 1)
- EIF1 (eukaryotic translation initiation factor 1)
- DIAPH3 (diaphanous related formin 3)
- SEPTIN7 (septin 7)
- HSP90B1 (heat shock protein 90 beta family member 1)
- RPL12 (ribosomal protein L12)
- LDHA (lactate dehydrogenase A)
- TOP2A (DNA topoisomerase II alpha)
- RACK1 (receptor for activated C kinase 1)
- AKAP12 (A-kinase anchoring protein 12)
- UACA (uveal autoantigen with coiled-coil domains and ankyrin repeats)
- UGCG (UDP-glucose ceramide glucosyltransferase)
- ZNF292 (zinc finger protein 292)
- GNAS (GNAS complex locus)
- PITPNC1 (phosphatidylinositol transfer protein cytoplasmic 1)
- POTEF (POTE ankyrin domain family member F)
- NCOR1 (nuclear receptor corepressor 1)
- B2M (beta-2-microglobulin)
- RPS8 (ribosomal protein S8)
- HSPA5 (heat shock protein family A (Hsp70) member 5)
- SREK1 (splicing regulatory glutamic acid and lysine rich protein 1)
- RPL36 (ribosomal protein L36)
- PFN1 (profilin 1)
- S100A9 (S100 calcium binding protein A9)
- RPL32 (ribosomal protein L32)
- MIS18BP1 (MIS18 binding protein 1)
- RPL35A (ribosomal protein L35a)
- RPS17 (ribosomal protein S17)
- EIF4A1 (eukaryotic translation initiation factor 4A1)
- PRRC2C (proline rich coiled-coil 2C)
- HSP90AB1 (heat shock protein 90 alpha family class B member 1)
- ANXA2 (annexin A2)
- RBM39 (RNA binding motif protein 39)
- KIF5B (kinesin family member 5B)
- NFE2L2 (NFE2 like bZIP transcription factor 2)
- ANKRD28 (ankyrin repeat domain 28)
- NCEH1 (neutral cholesterol ester hydrolase 1)
- RTN4 (reticulon 4)
- IER3 (immediate early response 3)
- RSRC2 (arginine and serine rich coiled-coil 2)
- DIAPH1 (diaphanous related formin 1)
- RICTOR (RPTOR independent companion of MTOR complex 2)
- PRSS23 (serine protease 23)
- TPI1 (triosephosphate isomerase 1)
- CHD1 (chromodomain helicase DNA binding protein 1)
- PLOD2 (procollagen-lysine,2-oxoglutarate 5-dioxygenase 2)
- ANXA1 (annexin A1)
- RPS19 (ribosomal protein S19)
- ANGPTL4 (angiopoietin like 4)
- ERO1A (endoplasmic reticulum oxidoreductase 1 alpha)
- SETD5 (SET domain containing 5)
- BSG (basigin (Ok blood group))
- IQGAP1 (IQ motif containing GTPase activating protein 1)
- RPLP2 (ribosomal protein lateral stalk subunit P2)
- RPL26 (ribosomal protein L26)
- LOC102724023 (glutamine amidotransferase class 1 domain containing 3B)
- RPS14 (ribosomal protein S14)
- ATP5F1E (ATP synthase F1 subunit epsilon)
- ANKRD37 (ankyrin repeat domain 37)
- RPS13 (ribosomal protein S13)
- EPAS1 (endothelial PAS domain protein 1)
- ARB2A (ARB2 cotranscriptional regulator A)
- TM4SF1 (transmembrane 4 L six family member 1)
- PYGL (glycogen phosphorylase L)
- SMC4 (structural maintenance of chromosomes 4)
- RPS12 (ribosomal protein S12)
- SERPINE1 (serpin family E member 1)
- MSN (moesin)
- SDCCAG8 (SHH signaling and ciliogenesis regulator SDCCAG8)
- RPL37A (ribosomal protein L37a)
- JMJD1C (jumonji domain containing 1C)
- THSD4 (thrombospondin type 1 domain containing 4)
- WDR45B (WD repeat domain 45B)
- RRBP1 (ribosome binding protein 1)
- ITGA6 (integrin subunit alpha 6)
- PPFIBP1 (PPFIB scaffold protein 1)
- FTL (ferritin light chain)
- RPL19 (ribosomal protein L19)
- NEDD4 (NEDD4 E3 ubiquitin protein ligase)
- RPS21 (ribosomal protein S21)
- CCDC88A (coiled-coil and HOOK domain protein 88A)
- RPS15 (ribosomal protein S15)
- RPS20 (ribosomal protein S20)
